Organism: Mus musculus
Source: Enrichr library RNAseq Automatic GEO Signatures Mouse
Set type: genes differentially expressed between conditions of a GEO RNA-seq study

Up-regulated or higher (250):
Wnt5b, Gstm1, Nudt2, Pdcd5, Synpo, Cdc42ep5, Nkain1, Ufc1, Jtb, Ifitm2, Sema6c, Ptn, Tprg1l, Fgd3, Copz1, Tead2, Zbtb12, Ephb4, Tpm4, B4galt3, Lsp1, Ndufb10, Rhoc, Timp1, Prdx2,
Arhgdib, Marchf9, Mcub, Smagp, Tmem145, Nudt3, Tmc6, Clip3, Bckdk, Atat1, Pla2g1b, Ankrd34a, Prl2c2, Gm10175, Atoh8, Entrep3, Emc10, Phlda2, Mettl9, 2310061I04Rik, Smyd5, Aurkaip1, Pcbp4, Txndc12, S100a4,
A930004D18Rik, Niban2, Gm10481, Col6a2, Gm5879, Asns, Actg1, Psmg1, AI854703, Bgn, Vegfb, Cd59b, H13, Chaf1b, Zmym3, Ilkap, Gys1, Zfpl1, Mgat1, Ubald1, Ooep, Crlf1, Tcea3, Septin9, Creld1,
Actg2, Syce2, Gm14760, Efhd1, Ube2r2, Pcgf2, Lhpp, Mfap5, Vim, Grem1, Polr2i, Fancd2os, Ifi206, Bccip, Anp32a, Psmb8, Bak1, Qdpr, Cyc1, Rps6ka4, Timp3, Mapk3, Fibp, Hsd3b7, Kat2a,
Gng11, GM26602, Zfp775, Gfus, Ifitm1, Ark2c, Sdhb, Ccdc24, Maz, Acrbp, Cc2d1b, Psme2, Slc29a1, Capn5, Efemp2, Nsun5, Tagln, Fis1, Hmga1, Czib, Gcat, Shfl, Tpm2, Rab4b, Nrbp2,
Usf2, Twist2, Hsd17b10, Dtx3, Cnn2, Atp5mc2, Mtrf1, Tmem254, Lrrc17, Rps3a3, Cuta, Ckap4, Inha, Tmem176b, Cdc42ep1, Nrm, Hint1, Dpy30, Phb2, Gm2237, Il12rb1, Cdkn2a, Atxn7l2, Anxa5, Tbx15,
Psmb10, Rab13, Gm6807, Nipsnap1, Faap20, Tonsl, Jmjd8, Dhps, Noc2l, Gdf11, Rara, Pcyt2, Mmp3, Ntan1, Fam174c, Usp21, Slc25a1, Samm50, Usp28, Rab34, Mcpt8, Gm7290, Wdr83os, U90926, Ppbp,
Nsmce1, Ptov1, Apela, Cox20, Tspo, Cbx6, Bcs1l, Bcl7c, Sharpin, Dhodh, Tk1, Mutyh, Pex5, Prl2c3, Cck, Rabep2, Uck2, Slc35h1, Nfatc4, Pak1, Lrrc34, U2af1l4, Tm4sf1, Surf2, Nbdy,
Mrpl37, Ehmt2, Gm10566, Oxa1l, Crtap, Aprt, Rab4a, Pold1, Foxs1, Gpaa1, Ubl4a, Dbn1, Tex264, Arhgef25, Fkbp3, Vps72, Ocel1, Dtd1, Cnpy2, Rbx1, Tomm40l, Igfbp4, Hoxc8, Isyna1, Sox12,
Stmn2, Tspan4, Ly6e, Fdx2, Arfrp1, Septin5, Ifngr2, Slc25a39, Drap1, Gjb3, Oaf, Timp2, Nr2c2ap, Fdps, Snapin, Agtrap, Lst1, Esm1, Gtpbp6, Gm7507, Sh3gl2, Myl9, Mtfp1, Lgals1, Acta2

Down-regulated or lower (250):
Unc5d, Perp, Cpeb2, Tmtc2, Dennd4c, Gm19430, GM10040, RP24-125B17.1, Hspa1a, Scamp1, Kcnf1, GM21750, Spty2d1, Abcb1b, Slc7a14, Gm21244, Arl13b, Sec14l3, AIM1, GM10719, Sgms1, Cacnb4, Cdv3, Zfand2a, Pramel60,
Rasgef1b, Mreg, Ptafr, Tc2n, Id2, Gramd1b, Ppil4, P2ry1, Papolg, Vmn1r58, Atp12a, Ret, Cdca2, Slc4a11, Stk32c, Tbx4, Gm44922, Hspa1b, Gm13136, Pdcl, Gm10780, Snx29, Rasef, Trp53inp1, Gm21035,
Slc25a20, Pramel1, Terb1, Aqr, Gm15807, Tek, Eif1ad17, Pramel14, 4933427I04Rik, Adad1, Vmn2r12, AC163611.1, Lonp2, Gpc5, Slc35e3, Gm44715, Ric3, D030056L22Rik, Gm11331, Elapor1, Depdc1a, Arap2, Gm11620, Tex2, Pramel19,
Hhipl2, Zscan4f, Esr1, Hmmr, Gpat3, Prc1, Duox2, Gm42718, Usp26, Smtn, GM9864, Ovol1, Rnpc3, Sox8, Tmc5, Slc38a6, Abhd3, RP23-154H18.2, Nptxr, Rab3gap1, Kcne5, Prox1, Sycp1, Tmem72, GM17555,
Zscan4e, Krt4, Cd40, Gm4204, Slc26a1, Fgfbp3, Ptpdc1, Zswim5, Gm37601, Avil, Nelfa, Rbm25, Pabir2, Sgk3, Slc6a8, Smc4, Obscn, Foxa1, Slc37a2, Slc26a2, Hdac9, Gm37515, Spdl1, Neto2, Strip2,
Gm20784, Spock3, Dlgap2, Mbd5, AC140365.1, Prkx, Kpna2rt, GM10718, Magi3, Smad9, Eif1ad6, D630023F18Rik, Incenp, Zscan4b, Mcam, Tent5c, Casp14, Gpn3, Taf4b, Mmp12, Tars3, Or2y7, Gm14537, AC132444.6, Gas2l3,
4930512M02Rik, Gm21358, Lhx1, Ptprt, Nrip1, Gm21378, Ccng1, Diaph3, Gm42785, Zbed6, Gm7451, Gm45038, Adap2, Sec14l5, Tktl2, Sh3bgrl2, Tlk2, Fbxo34, Trpc2, Pcdh8, Zscan4c, Ttc6, Cacna1b, Eif2ak3, Pwwp3b,
Gpr63, Ssh2, Gm9124, Efnb2, Ift80, Pign, Mybl1, Grip1, GM21962, Gdf7, Neo1, Ppp1r14c, Lmx1a, Csnk2a1-ps3, Sack1d, Sema3g, Cep55, Ncoa2, Prima1, Pllp, Cfap97d2, Mdm2, Gm2223, Gm1401, Kpna2-ps,
Itgb2, Lpin1, Klf14, Gm42669, Heca, Spc25, Rhbdl3, Tbc1d23, Ube2w, Cbl, Prr11, Atp8b1, Klf9, Kdm1b, Gm13040, Krt12, Lat2, Chad, Slc10a1, Noct, Gm7647, Cpd, Gm18451, Hjurp, Pcsk5,
Gucy1b1, Daam1, Gm44578, Cdh3, Kif18b, Ecm2, Ms4a6d, Mcl1, Tnfrsf22, Cdkn2aip, Kcnj2, Cep85l, Esco2, Lrba, Tmx4, Plscr1l1, Zfp457, Nrip3, Rph3a, Gm21542, Il6ra, Reln, Cracr2a, Eef1a2, Acer3

Set: Sphk1Fl Sphk2 Sphk1 Clones GSE139964 1
Study: GSE139964
